# Human Peritoneal Mesothelioma 39 years vs 68 years GSE17118 aging:359

Organism: Homo sapiens
Source: Enrichr library Aging Perturbations from GEO
Set type: genes differentially expressed between older and younger samples
Resource: http://www.ncbi.nlm.nih.gov/geo/

Up-regulated or higher (262):
ACBD4 ACKR4 ADH1B AFAP1-AS1 ALK ALKAL2 ALPK2 ANXA9 AQP9 AREG ARHGDIG ARHGEF37 ARL14 ATAD3C ATP12A ATRNL1 BARX2 BCHE BDKRB1 BHLHE23 BIK C19orf33 C2CD4A C4BPA C6orf118
CA12 CACNA1E CALB2 CAMK2N2 CCK CCL11 CCL17 CCL19 CCL7 CD38 CDH16 CDH24 CDH4 CEND1 CFAP107 CFHR4 CGN CHRDL2 CLGN CLRN3 CMIP COL4A4 COL4A6 COXFA4L2 CRABP1
CRIP1 CSF2 CSMD3 CSN1S1 CST6 CTNND2 CTXN2 CXCL1 CXCL10 CXCL11 CXCL13 CXCL2 CXCL6 CXCL8 CYP1B1 CYP4F29P DAW1 DEFA3 DKK1 DUSP15 EDIL3 EDN2 ERVV-2 ETNPPL EVX1
FAM110C FAM163A FDCSP FENDRR FGF7 FGF9 FGFBP1 FHDC1 FLT3 FOXB1 GAL3ST1 GALNT12 GC GNLY GOLT1A GPR143 GPR150 GPR37 GPR78 GRIN1 GZMB HACD1 HAGHL HAL HAPLN1
HGF HTR1D HTRA4 IER5 IGSF9 IL13 IL15 IL20 IL37 IRX3 IRX4 ISM2 ITGAD ITLN1 ITLN2 KISS1R KLK10 KLK7 KNCN KRT14 KRT16 KRT16P2 KRT17 KRT19 KRT34
KRT5 LAMP3 LBX1 LBX1-AS1 LCE2A LHX9 LIN28B-AS1 LINC00158 LINC00313 LINC00529 LINC00545 LINC00578 LINC00842 LINC01121 LINC01127 LINC01133 LINC01600 LINC02901 LIPC LOC100131262 LOC100132319 LOC100507316 LOC100996291 LOC100996579 LOC284344
LOC440461 LOC645321 LOC650226 LRATD2 MAFG-AS1 MAL2 MARCHF4 MATK MBNL3 MCF2 MIA MISP MNMIP1 MOP-1 MYH15 MYOD1 NEUROG1 NEUROG3 NKAIN4 NKX1-2 NMRAL2P NNAT NOX1 NPTX1 NRSN2
OGN OLIG1 OPA3 OR2W1 OR4N4 OXTR PALM3 PARD6G PAWR PAX9 PCSK1N PDIA2 PKD1L1-AS1 PKHD1L1 PKIB PLCB4 PLEKHS1 PNOC POU3F3 PPP2R2C PROSER2-AS1 PRR15L PRR21 PRR35 PSG11
PSG2 PSG3 PSG4 PSG6 PSG8 PSG9 PSORS1C2 PURPL PVALB PXDNL RAB3B RARRES1 RDH10 REEP1 REG1A RFLNA RIPOR1 RRAD RSAD2 RYR2 SELE SERPINB3 SERPINB4 SERTM1 SIM2
SLC26A1 SLC34A3 SLC51A SLC7A4 SLPI SNORA78 SORCS2 SOX1 SPANXA1 SPANXD SPN SUSD3 SYNGR4 SYNPO TENM2 TGM1 TM4SF4 TMEM270 TMEM277P TMOD1 TMPRSS3 TNFSF4 TNS4 TRIM35 TRIML2
UBD UBQLN3 UPK1B UPK3B UTF1 UTS2R VTN VWA7 ZBTB20-AS1 ZFPM1 ZNF205 ZSCAN10

Down-regulated or lower (338):
AADAC, AADACL2, ABCB1, ABHD12B, ABLIM2, ACP3, ACTR3B, ACTR3BP2, ACTR3C, ADGRD1, ADGRG6, ADH1C, ADIRF, ADORA3, AGMO, AHNAK2, AHRR, AK7, ALOX5AP, AMDHD2, ANGPTL7, ANO5, ANXA3, ANXA8L1, APOC2,
ARHGEF3, ART4, ASPG, ATF3, BCAS1, BCO2, BIRC3, BMP2, BMP7, BNC1, BTNL3, BTNL8, C11orf52, C1QL1, C2, C4B, C6orf132, CCBE1, CD109, CD14, CD244, CDCP1, CDH1, CDH15, CDH3,
CEMIP, CHI3L1, CHMP4C, CITED2, CKMT1A, CLDN1, CLDN10, CLDN15, CLEC5A, CLIC3, CLIC5, CMBL, CMKLR2, COL17A1, COLEC10, COLGALT2, CP, CRB1, CRB2, CREG2, CSGALNACT1, CSRP3, CTSD, CTSE, CX3CR1,
CXADR, CXADRP3, CYBB, CYP17A1, CYP2J2, CYP2S1, CYP39A1, CYP4B1, DACT2, DAPL1, DCDC2, DDR1, DEFB4A, DKK3, DLGAP1, DLGAP1-AS4, DNER, DOK7, DPP4, DPP6, DPYS, DSC2, DSC3, DSCAML1, DSG2,
DSP, EGFL6, ELF3, EMB, EMBP1, ENPP4, ENPP5, EPCIP, EPN3, EPS8L1, ERLN, ERVMER34-1, ETV7, EVA1C, EXPH5, F2RL1, FA2H, FAM153A, FAM167A, FAM3B, FATE1, FBXL16, FBXO2, FCGBP, FCGR2B,
FCGR3B, FGF11, FLRT3, GARIN4, GLS2, GPRC5B, GUCY1A2, HAMP, HCAR1, HCG4, HCN1, HOGA1, HOOK1, HPR, HPSE, HS3ST5, HSD3B1, HSD3B2, HSPB3, HTATIP2, HTR2B, ID4, IGFBP1, IGFL2, INMT,
ITGB8, KCNA4, KCNAB1, KCNJ16, KCNK15, KCNMB2, KCNS1, KCTD14, KDF1, KEL, KLHL4, KLK1, KLK11, KLK8, KRT18P55, KRT19P2, KRT33A, KRT6A, KRT6C, KRT7, KRT8, KRT80, KRT8P41, LAPTM5, LCN2,
LETM2, LETR1, LINC00165, LINC00189, LINC00314, LINC00479, LINC00707, LINC01186, LIPH, LOC100130938, LOC100507387, LOC286191, LPAR5, LRG1, LRP2, LRRN4, LY75, LY96, LYPD1, MACC1, MAOA, MAOB, MARCO, MCHR1, MEIOB,
MET, MGARP, MGAT4C, MROH2A, MSLN, MT1F, MT1G, MT1JP, MTUS2, MUC16, MYOZ2, MYRF, NAALADL1, NDRG4, NEBL, NELFCD, NKAPL, NMU, NPFFR2, NPHS1, NPY, OLR1, OOEP, OSBPL8, OSR1,
PAPSS2, PARD6B, PAX8-AS1, PCP4, PDZK1, PERP, PF4V1, PHYHIP, PICSAR, PKP3, PLA2G2A, PLA2G7, PLEK2, PLEKHB1, PLS1, PLTP, PMAIP1, PPL, PRG4, PROCR, PRR15, PRSS16, PTAFR, PTGIS, RAB17,
RAPGEF4, RARRES2, RASSF10, RBP1, RETREG1, RGS1, RIPK4, RIPOR2, RNF39, RORC, SAA1, SAA2, SAA3P, SAA4, SBSPON, SCAND3, SCEL, SCG5, SCIN, SCN2B, SCNN1A, SEL1L3, SERPINB2, SERPINB7, SERPING1,
SFTA1P, SGPP2, SHC3, SLAMF7, SLC12A8, SLC22A31, SLC26A9, SLC27A2, SLC28A3, SLC34A2, SLC38A1, SLC7A7, SLC9A7, SLITRK5, SMPD3, SNCG, SPINT1, SPINT2, SPP1, SSTR1, ST14, STC1, STEAP2, SVIP, SYNDIG1L,
SYNPO2L, SYT4, TBX18, TCHH, TFPI2, TGM2, TMC5, TMEM123, TMEM125, TMEM130, TMEM176B, TMEM178B, TMEM196, TNFSF10, TNFSF14, TPP1, TREM2, TRIM29, TRPV6, TXNRD1, TYRP1, UNC5B-AS1, USH1C, USP53, VAT1L,
VCAM1, VNN1, VNN2, VSIG2, WFDC11, WFDC2, WNT2, WNT4, WT1, XKR3, ZBED2, ZDHHC15, ZPLD1

Study: GSE17118
